# Bimatoprost_SW 1088

Organism: Homo sapiens
Source: Harmonizome dataset Tahoe Therapeutics Tahoe 100M Perturbation Atlas
Set type: drug perturbation
Association: gene-drug perturbation associations by differential expression of gene following drug perturbation
Measurement: gene expression by RNA-seq

Bimatoprost perturbation in SW 1088 cell line (Tahoe Therapeutics)

Increased expression (100):
MYH9, COL6A3, GBE1, MACF1, PRELID2, FNDC3B, CDH13, CXCL8, FN1, PLOD2, KYNU, FNIP1, VCL, EXT1, ENO1, NAV2, NCOR2, RAD51B, SDK1, SIPA1L1, HERC4, TIMP3, FER, CANX, SOD2,
MSN, EGFR, INTS6, ZSWIM6, ANO6, ROBO1, DST, SPTBN1, HIP1, EXOC6B, FBXL7, CLIC4, FAM20C, MKLN1, ATXN1, ABL2, RERE, PMEPA1, SMURF1, PDE4D, MCL1, HIPK2, ZNF638, PSD3, GLIS3,
MYOF, NRXN3, AKAP13, TFPI, CRIM1, F3, FAM13A, RALGAPA2, PALM2AKAP2, SERPINE1, GRB10, RUNX1, TNS3, CUX1, ITGA2, CSMD2, SRGAP1, JAK1, NEDD4, TTC3, TEAD1, LAMB1, UBR5, BCAR3, RSRC1,
VPS13B, VEGFC, ATP2B1, RFX8, NAV1, JPH2, ASAP2, TRIO, PDLIM5, DENND1A, HIVEP2, HMGA2, PRKCA, ZFAND3, PRKDC, TOP2A, LPP, HDAC9, NF1, EIF4B, CCDC18, KDM3B, ANLN, PEAK1, ZMIZ1

Decreased expression (100):
GAPDH, TMSB10, MT2A, HLA-B, VIM, IGFBP3, NDRG1, SPARC, TGFBI, ERO1A, FTL, RPL35A, CADM1, S100A9, AKAP9, RPL34, LOXL2, HLA-C, RTN4, RAB1A, IGFBP7, TPT1, B2M, GARS1, LGALS1,
TAGLN2, H3-3B, RPLP1, MAP4, MT1X, FTH1, PHLDA1, FSCN1, PTMA, RPS6KC1, HYCC1, BHLHE40, SCAF11, RPLP2, NAMPT, SRPK2, ANXA2, KDM5B, SERPINE2, KMT2C, ELF2, SLC2A1, RPS6, SERF2, CAPZA1,
CLTC, RPL23, EIF1, RPL31, COL1A2, RPS17, UBE2H, SETD5, RPL36, IQGAP1, MARCHF6, EIF5B, CAV1, ANKIB1, ELL2, RPL37, PMM2, RNF24, P4HA1, SREK1, SNX6, TRA2A, P4HA2, SDC4, RPS19,
SEMA3A, WTAP, PXMP2, MAP4K5, ACTN4, CUL3, RPS23, FKBP10, TXNIP, RPL5, MARCKS, TPM4, APLP2, TIMP1, SLC38A2, RAP1B, SUCO, RPL11, NPC1, HNRNPDL, SEMA4B, P4HB, RPL36A, RARS1, COL1A1
